# salbutamol-2306

Organism: Homo sapiens
Source: Harmonizome dataset CMAP Signatures of Differentially Expressed Genes for Small Molecules
Set type: small molecule perturbation
Association: gene-small molecule associations by differential expression of gene following small molecule perturbation
Measurement: gene expression by microarray

Increased expression (99):
AHNAK, ARR3, ATF6B, BCL2, BORCS6, CD3D, CD74, CEACAM7, CFLAR, CLUL1, CNR2, COMT, CPB1, CST4, CTSZ, CYP2C9, DNAH17, DUSP6, EGR1, ELN, ESR1, FHL1, FLJ11292, FMOD, GABBR2,
GMPR, GPR161, GSTP1, GSTT4, HAB1, HEG1, HEYL, HFE, IL1R2, ITGB3, KCNMB2, KIF5A, KLHL20, KREMEN2, LAMC2, LMAN1, MED12, MED31, MERTK, MLXIP, MMP25, MRC2, MRPS18C, MUC2, MYL4,
NBR2, NEU3, NR2E3, NR4A1, NRF1, OR2F1, PAX2, PAX8, PCNX1, PDPN, PHLDA1, PI4K2A, PKD1L1-AS1, PML, PPARD, PPP2R1B, PRB1, PTPN21, PTPN22, RAB11B, RAB6B, RCAN2, RETN, RGS12, RYR1,
S100A13, SALL1, SEMA6B, SERPINB3, SIGLEC7, SIRT5, SLC2A3, SLC30A3, SORBS1, SP4, SPRR2B, STK17A, SYCE1L, TCHH, TDRD12, TRBC1, TRIB2, TTC39A, WIPI2, ZBTB43, ZFHX4, ZFP64, ZIC3, ZNF264

Decreased expression (98):
- A1CF (APOBEC1 complementation factor)
- AEN (apoptosis enhancing nuclease)
- AKIP1 (A-kinase interacting protein 1)
- ANXA2P3 (annexin A2 pseudogene 3)
- ARID3B (AT-rich interaction domain 3B)
- ARRB1 (arrestin beta 1)
- ARRB2 (arrestin beta 2)
- ATP6V0A4 (ATPase H+ transporting V0 subunit a4)
- BCORL1 (BCL6 corepressor like 1)
- BGLAP (bone gamma-carboxyglutamate protein)
- C1QTNF3 (C1q and TNF related 3)
- C5AR2 (complement C5a receptor 2)
- CACNA1H (calcium voltage-gated channel subunit alpha1 H)
- CAMK1 (calcium/calmodulin dependent protein kinase I)
- CAPN15 (calpain 15)
- CATSPERZ (catsper channel auxiliary subunit zeta)
- CCNJ (cyclin J)
- CCNK (cyclin K)
- CD83 (CD83 molecule)
- CHML (CHM like Rab escort protein)
- CHST8 (carbohydrate sulfotransferase 8)
- CLN6 (CLN6 transmembrane ER protein)
- COG4 (component of oligomeric golgi complex 4)
- CORT (cortistatin)
- CRY2 (cryptochrome circadian regulator 2)
- CRYBB2P1 (crystallin beta B2 pseudogene 1)
- CYP2R1 (cytochrome P450 family 2 subfamily R member 1)
- DDX6 (DEAD-box helicase 6)
- DYNC2H1 (dynein cytoplasmic 2 heavy chain 1)
- FAM169A (family with sequence similarity 169 member A)
- FAM184A (family with sequence similarity 184 member A)
- FBXO2 (F-box protein 2)
- FBXW7 (F-box and WD repeat domain containing 7)
- FLJ11710
- FMO4 (flavin containing dimethylaniline monoxygenase 4)
- GCA (grancalcin)
- GPRIN2 (G protein regulated inducer of neurite outgrowth 2)
- GUSBP3 (GUSB pseudogene 3)
- H1-4 (H1.4 linker histone, cluster member)
- HOXC8 (homeobox C8)
- IL4R (interleukin 4 receptor)
- IP6K2 (inositol hexakisphosphate kinase 2)
- JHY (junctional cadherin complex regulator)
- KCNK5 (potassium two pore domain channel subfamily K member 5)
- KCNN1 (potassium calcium-activated channel subfamily N member 1)
- KCNS1 (potassium voltage-gated channel modifier subfamily S member 1)
- KDM8 (lysine demethylase 8 (putative))
- KEL (Kell metallo-endopeptidase (Kell blood group))
- KIAA0319L (KIAA0319 like)
- KLC2 (kinesin light chain 2)
- KLF2 (KLF transcription factor 2)
- LSM14B (LSM family member 14B)
- MAPKBP1 (mitogen-activated protein kinase binding protein 1)
- MATCAP2 (microtubule associated tyrosine carboxypeptidase 2)
- MKS1 (MKS transition zone complex subunit 1)
- NFKBIL1 (NFKB inhibitor like 1)
- NUDT18 (nudix hydrolase 18)
- NUP62CL (nucleoporin 62 C-terminal like)
- PADI1 (peptidyl arginine deiminase 1)
- PAIP2B (poly(A) binding protein interacting protein 2B)
- PALM (paralemmin)
- PCOTH (prostate and testis expressed opposite C1QTNF9B and MIPEP)
- PDK1 (pyruvate dehydrogenase kinase 1)
- POLL (DNA polymerase lambda)
- PRPH (peripherin)
- PRR4 (proline rich 4)
- PRSS16 (serine protease 16)
- PTPRU (protein tyrosine phosphatase receptor type U)
- RBBP5 (RB binding protein 5, histone lysine methyltransferase complex subunit)
- RBM42 (RNA binding motif protein 42)
- RFTN1 (raftlin, lipid raft linker 1)
- RGL2 (ral guanine nucleotide dissociation stimulator like 2)
- RIBC2 (RIB43A domain with coiled-coils 2)
- RIPK4 (receptor interacting serine/threonine kinase 4)
- RLN1 (relaxin 1)
- RNF19A (ring finger protein 19A, RBR E3 ubiquitin protein ligase)
- SCAI (suppressor of cancer cell invasion)
- SLC17A5 (solute carrier family 17 member 5)
- SLC35F5 (solute carrier family 35 member F5)
- SLC37A1 (solute carrier family 37 member 1)
- SLC67A1-AS (SLC67A1 antisense RNA)
- SLN (sarcolipin)
- SMARCD3 (SWI/SNF related BAF chromatin remodeling complex subunit D3)
- SNX15 (sorting nexin 15)
- TESK2 (testis associated actin remodelling kinase 2)
- TGFB1I1 (transforming growth factor beta 1 induced transcript 1)
- TGFB3 (transforming growth factor beta 3)
- THBS3 (thrombospondin 3)
- TNFSF9 (TNF superfamily member 9)
- TOP6BL (TOP6B like initiator of meiotic double strand breaks)
- TRAIP (TRAF interacting protein)
- TRIM68 (tripartite motif containing 68)
- TRPV1 (transient receptor potential cation channel subfamily V member 1)
- ZBTB48 (zinc finger and BTB domain containing 48)
- ZNF324 (zinc finger protein 324)
- ZNF35 (zinc finger protein 35)
- ZNF446 (zinc finger protein 446)
- ZNF701 (zinc finger protein 701)
